Organism: Homo sapiens
Source: DSigDB
Evidence: expression signature from Connectivity Map microarrays

Up in HL60 cells (2):
LINC00273, NCKAP1L

Down in PC3 cells (1):
- APP (amyloid beta precursor protein)

Compound: methoxamine
